Organism: Homo sapiens
Source: Enrichr library Sciplex Drug Perturbation Signatures 2025
Set type: genes differentially expressed after treatment with a drug or compound
Resource: https://jaspar.elixir.no/

Up-regulated or higher (499):
ABHD12 ABL2 ACACA ACLY ACTG1 ACTN4 ADD1 ADISSP AGO2 AK1 AKR1B1 AKR1B10 AKR1C1 AKR1C2 AKR1C3 ALDH1A1 ALDH3A1 ALG13 ANKMY1 ANKRD50 ANP32A ANXA1 AP5M1 APBB2 ARF3
ARHGAP26 ARHGAP35 ARL4C ARMH3 ASAP2 ASCC1 ASF1B ATAD5 ATE1 ATG7 ATN1 ATP1B1 ATP6V1E1 ATRAID AUP1 AUTS2 AVEN BAX BAZ1B BAZ2A BBX BCAP29 BCAP31 BCL2L1 BEND7
BICD1 BICRAL BMS1 BRAF BRCA2 BRI3BP BSG BUB1 C1QBP CALM1 CALM2 CALU CAMKMT CAPZA1 CASK CASP8 CAVIN1 CBL CCDC12 CCNB1IP1 CCND3 CCNI CCT3 CCT4 CCT5
CD151 CD24 CD81 CDC16 CDC42BPA CDC6 CDC73 CEACAM6 CEBPZ CELF1 CEMIP2 CENPE CENPX CEP350 CERS2 CERS4 CERS6 CGGBP1 CHCHD3 CHD4 CHD7 CHD8 CHORDC1 CKAP5 CLMN
CLOCK CLPTM1 CLU CMIP CNNM1 CNNM2 COASY COG5 COL5A2 COP1 COPA COX5A COX6B1 CPEB3 CRTAP CSE1L CST1 CSTF3 CTSD CXXC1 CYB5R3 DAPK1 DCAF6 DCAF7 DCAKD
DCBLD2 DCTN2 DDX27 DDX56 DENND1A DENND1B DHCR24 DHCR7 DIAPH1 DIAPH3 DIP2A DIP2B DIS3L DNAJA2 DNAJC10 DNAJC5 DNAJC6 DNM1 DNM2 DNMT1 DPP9 DST DSTN DTL DTX2
DYNC2I1 ECE1 ECT2 EEF2 EFCAB14 EFNA5 EGFR EHD2 EIF3I EIF4G1 EIPR1 ELF3 EMC10 EMP3 ENO1 ENTPD4 EPAS1 EPHB4 ERCC3 EREG ERO1A ERRFI1 ESCO1 ETF1 EVL
EXOC5 FADS2 FAM169A FANCA FANCC FBXO33 FDFT1 FGFR1 FGFR4 FKBP4 FLNB FRMD5 FTL GAPDH GDE1 GEMIN5 GLI2 GLO1 GOLGA3 GPATCH4 GPS1 GRAMD1B GRIN2B H2AC6 H2AZ2
H3-3B H4C3 HACD3 HCFC1 HDGF HDLBP HEATR1 HOMER2 HSP90AA1 HSPA4 HSPA8 HSPH1 HUWE1 IFNAR1 IGFBP3 ILF3 INO80 INTS2 INTS7 IPO7 IQGAP1 ITGB1 ITM2B ITPR2 KCTD20
KDELR1 KDELR2 KDM4B KIAA1549 KIF2A KIF3B KIF4A KIF5B KMT2E KNTC1 KRT18 KRT8 LANCL1 LARS1 LDHA LRBA LRIF1 LRIG1 LRP10 LRP11 M6PR MACF1 MAML3 MAP3K2 MAP4
MAPKAPK2 MCM6 MED13 MGST1 MIS18BP1 MKLN1 MLEC MPG MROH1 MRPS27 MYCBP2 MYL6 MYO5A MYO5C N4BP2L2 NAA25 NAE1 NAP1L4 NCAPD2 NDUFA8 NDUFB10 NELFE NFATC3 NIBAN2 NPAS2
NR3C1 NR4A2 NR6A1 NRCAM NRG1 NSMAF NT5C3A NUP160 NUP205 NUP37 NUP62 NUSAP1 OGFOD3 OPHN1 ORAI2 OTUB1 PABPC1 PACS1 PAXBP1 PBK PBRM1 PCLO PCMT1 PCNA PCYOX1
PDE4B PDIA6 PDLIM5 PEAK1 PERP PHF14 PHIP PHLPP2 PHYKPL PI4KA PIAS2 PIK3C2B PITPNM2 PKM PLEC PLEKHH2 PLEKHH3 PMS1 POFUT3 POLR1A POLR2D POLR2L POTEF PPP2R2C PPP4R2
PPP6R1 PRAG1 PRC1 PREPL PRKAG2 PROC PRRC2A PRRC2B PSAT1 PSMB2 PSMB5 PSMD2 PTGES2 PTGR1 PTMS PTP4A2 PTPN11 PUM3 PXDN PYGB QARS1 QSER1 R3HDM2 RAB1A RAB21
RAB2A RAD18 RAD51AP1 RAD54L RARB RBBP6 RBBP7 RBM15 RBM41 REEP3 REST RFC3 RHOA RHOF RICTOR RNF217 ROCK1 ROCK2 RPAP2 RPL13A RPL27 RPL27A RPL36 RPL37A RPL4
RPL6 RPS11 RPS13 RPS15 RPS2 RPS23 RPS24 RPS6 RPS6KC1 RRM1 RSL24D1 RSPO3 RUNDC1 S100A10 S100A4 S100A6 SCD SDF2 SEC61A1 SEPTIN9 SERBP1 SERINC3 SERP1 SERPINB6 SETBP1
SETD1B SETD2 SETX SH3D19 SHOC2 SKA2 SLC16A4 SLC1A5 SLC2A13 SLC31A1 SLC38A1 SLC7A11 SLC7A5 SLC7A7 SLK SMAD3 SMC1A SMC3 SMC4 SMG5 SMIM44 SMYD3 SNX29 SPATA6L SRP54
SSB ST3GAL2 STK24 STMN1 SUCLG1 SUMF2 SUMO2 SYNJ2 SYNRG SYTL2 TASOR TASP1 TBC1D5 TEAD1 TGOLN2 TK1 TM4SF1 TMCC1 TMED10 TMEM123 TMEM97 TMSB10 TNFSF15 TNPO1 TNS3
TOMM40 TOP2A TPI1 TPM3 TPM4 TRAPPC11 TRAPPC9 TRERF1 TRIM44 TRPC1 TSC22D1 TUBB TUBB4B TXN2 TXNDC12 UBAP2L UBB UBE2N UBL4A UBR3 UBTF UGDH UHRF2 ULK1 UNC45A
USP33 VCP VIM VKORC1L1 VOPP1 VPS72 WAC WASHC4 WDHD1 WDR33 WDR35 WWOX YARS1 YBX3 YWHAB ZFAND3 ZFHX3 ZMYND8 ZNF160 ZNF431 ZNF451 ZNF48 ZNF680 ZSWIM7

Down-regulated or lower (499):
AARS1, ABCC3, ABCC4, ACBD3, ACYP2, ADAM9, ADD3, AFF4, AGAP1, AGFG1, AGR2, AK8, AKAP12, AKAP13, AKAP9, AKT3, ALCAM, AMFR, ANK3, ANKRD26, ANXA7, AOPEP, ARFGEF2, ARHGEF28, ARHGEF3,
ARID4B, ASPH, ASXL1, ASXL2, ATP2A2, ATP2B1, ATP5MC2, ATP8B1, ATXN7L1, BABAM2, BAIAP2L1, BBS4, BCAS3, BIRC6, BMPR1B, BRD10, BRD4, CA12, CACNA1D, CACNG8, CADM1, CAMK1D, CAPZA2, CCAR1, CCNT1,
CD2AP, CD99L2, CDC123, CDC42SE2, CDC50A, CDK19, CEACAM19, CENPF, CFDP1, CLASP2, CLIP1, CMTM4, CNOT1, CNOT10, CNOT2, CNOT4, CNTN1, CNTNAP3, COL4A5, COMT, CORIN, CPLX2, CPT1A, CREBBP, CSGALNACT1,
CSPP1, CSTPP1, CTBP2, CUL3, CUL5, CYP24A1, CYRIB, DARS1, DCAF10, DCBLD1, DDHD1, DENND11, DENND4C, DGLUCY, DNAAF9, DOCK1, DOCK10, DPP8, DUSP16, EBF1, EDF1, EFL1, EGR1, EHBP1, EIF4G3,
ELF2, ELL2, ELOVL5, EML1, EML4, EPB41, EPB41L1, EPS8, ERC2, ESYT2, EWSR1, EXT1, EYA4, FAF1, FAM107B, FAM13B, FAM149B1, FBXL20, FBXO11, FBXO28, FBXW4, FBXW8, FCHSD2, FEZ2, FGD4,
FILIP1, FKBP10, FLNA, FLVCR1, FN1, FOSL1, FOXN2, FOXP1, FTH1, FTO, FUT8, G3BP1, GALM, GALNT15, GAREM1, GBE1, GCLC, GCNT3, GFM1, GFPT1, GIGYF2, GLG1, GLIS3, GNAQ, GNPDA1,
GOLGA4, GPATCH8, GPCPD1, GRAMD1A, GSK3B, GSN, GSR, GTF2IRD1, GTF3C2, GULP1, HDAC8, HEATR5B, HERC2, HIP1, HIPK2, HKDC1, HM13, HNRNPH1, HNRNPL, HP1BP3, HPCAL1, HSP90AB1, HSPA9, IGF1R, IGF2BP3,
IGSF1, IL17RA, ILRUN, IPO9, ITFG1, ITGA2, ITGA3, ITGB5, ITPK1, ITSN1, ITSN2, JAK1, JARID2, KANSL1, KDM5B, KIAA1671, KIF13A, KIF13B, KIF1B, KLF13, KLHL28, KLHL5, KPNA6, KRIT1, LARP4,
LARP4B, LDHB, LDLRAD4, LGR4, LIMCH1, LIMS1, LLGL2, LMAN2, LONP2, LPAR1, LPGAT1, LRP6, LRRFIP2, LSM14A, LUC7L, LYRM4, MAGI2, MAP3K14, MAP3K20, MAP4K4, MAP4K5, MAP7, MARCKS, MARK3, MBNL1,
MBTD1, MCU, MDFIC, MED13L, MED27, MEF2A, METTL16, MICAL3, MICU1, MLPH, MON2, MORF4L2, MRTO4, MSI2, MTDH, MUC5AC, MUC5B, MYADM, MYLK, MYO10, MYO18A, MYO1D, MYO1E, MYO6, NAA35,
NBR1, NCKAP5, NCOA2, NCOA3, NDUFAF6, NEDD4, NEDD4L, NEDD9, NF1, NFAT5, NFE2L2, NINL, NR1D2, NR2C2, NRP1, NSMCE2, NTN4, NUFIP2, NUMBL, NUP133, P3H2, PALS2, PAPPA, PAWR, PBX1,
PCDH9, PCSK7, PDE10A, PDE3A, PDE4D, PDE7A, PDE8A, PDK4, PDS5A, PECR, PELP1, PHB2, PHC3, PICALM, PIK3CB, PIKFYVE, PITPNA, PKN2, PLCH1, PLIN4, PLPP1, PM20D1, PMEPA1, PNPT1, PON2,
PPFIA1, PPFIBP1, PPHLN1, PPP1R12B, PPP1R13B, PPP1R9A, PPP3CA, PPP6R3, PRKCA, PRKCSH, PRMT3, PSD3, PTCD3, PTEN, PTGES3, PTP4A1, PTPN4, PTPRG, PTPRM, PTRH2, PUM1, PUM2, PUS7, PYGO1, QRICH1,
RAB10, RAB11FIP3, RACK1, RAN, RAP1GAP2, RASAL2, RB1CC1, RBBP8, RBFOX3, RBL1, RBM6, RBMS1, RCAN3, RCOR1, RCOR3, RERE, RFX7, RHPN2, RNF111, RNF115, RNF19A, RNF213, RNF38, RORA, RPL21,
RPL23A, RPL29, RPL3, RPL35, RPLP0, RPLP1, RPLP2, RPS16, RPS19, RPS3, RPSA, RPTOR, RRAS2, RSF1, RSL1D1, SAMD4B, SBF2, SBNO1, SCAMP2, SDCCAG8, SEC31A, SENP6, SEPTIN6, SERINC5, SETD5,
SFXN5, SGCE, SH3RF1, SHLD1, SHLD2, SIPA1L3, SKP1, SLC12A2, SLC23A1, SLC25A43, SLC2A3, SLC35B4, SLC35F3, SLC39A9, SLC41A2, SLC6A4, SLTM, SMARCC1, SMC6, SMG6, SMIM14, SMURF1, SMURF2, SPATS2, SPATS2L,
SPG11, SPPL2A, SPPL3, SPRED2, SPSB1, SPTBN1, SQSTM1, SREBF1, SRFBP1, SRPK1, SRPK2, SRSF4, SSH1, SSR3, ST3GAL3, ST6GAL2, STAU1, STRN, STRN3, STX16, SUFU, SUMF1, SVIL, TACC2, TAF1,
TAF15, TANC2, TAOK3, TAPBP, TAX1BP1, TBC1D8, TBCA, TBL1X, TBL1XR1, TCF12, TCF7L2, TENM3, TFCP2, TFPI, TGIF1, THRB, THSD4, THSD7A, TKT, TM4SF4, TM7SF3, TMEM161B, TMEM245, TMEM65, TMEM87A,
TMOD3, TMPRSS4, TNFAIP8, TNRC6B, TOP3A, TPCN1, TPM1, TPT1, TRIO, TRIP12, TTC3, TUBD1, TXNRD1, UBAP2, UBE2B, UBE2E1, UBE2H, UBR5, UIMC1, USP36, USP4, USP8, UST, UTP6, UTRN,
VCAN, VPS13B, VPS13C, VPS41, WDPCP, WRN, WWC1, WWTR1, XRCC5, YIPF4, YWHAZ, ZBTB20, ZBTB35, ZFAND6, ZFP36L2, ZFR, ZMPSTE24, ZNF280D, ZNF33A, ZNF346, ZNF652, ZSWIM5, ZSWIM6, ZZEF1

Gene set: A549 SRT2104 10NM 24H
